BRD-K69960043
Homo sapiens, Harmonizome dataset LINCS L1000 CMAP Chemical Perturbation Consensus Signatures

Set type: small molecule perturbation
Association: gene-small molecule associations by differential expression of gene following small molecule perturbation
Measurement: gene expression by L1000 assay

Increased expression (239):
PIK3R3, FBXO5, ANO3, SMG8, NDST4, UFD1, PSMC1, USP15, SMC2, CCL14, LSM3, NPL, ERCC6L, VCPIP1, SETMAR, CENPA, IL10RA, ATP6V1E1, CDC27, PIAS1, MFAP3, TAF12, TXLNG, NEIL3, ATP8B4,
MAPK1, MRPL40, NUSAP1, SNRNP25, ORC1, NEMP1, BLM, ALKBH1, HEXIM1, USP18, USPL1, GABPA, ZNF273, KIF18A, CATSPERB, ATAD5, ZNF10, DEPDC1, MRPL35, ZSCAN31, HMMR, DBF4, CCNT1, CCDC88C, MTO1,
AURKA, NDUFS3, NDUFA1, PTTG1, CDC23, KIF20A, LDAH, GLCE, TIAL1, ARSB, PRDM10, PSMC2, ZBTB14, SNAP29, RAD51AP1, TMPO, MRNIP, FOXN2, ATAD2, ASNSD1, TMEM242, EAF2, IFIH1, MOCS2, OXSM,
ZNF675, DCXR, PPP4R3A, MS4A6A, SESN1, ORC3, ITGB3BP, MEIS2, KIF20B, TTK, BORA, PRIM2, GLRX5, HOXC11, XPO4, HOXD13, CRKL, ANKHD1, CEP152, HJURP, ZSCAN32, TENT5A, UQCR10, KATNA1, TRIP11,
USP16, PCP4, RAD51C, SCNM1, TRNAU1AP, NAXD, HCCS, GNRH1, MRPL49, PIP5K1B, POP7, ISCA1, SIGLEC1, TOPORS, ATP5PF, ZMYM6, GTF2B, TRIM52, CPAP, SLC6A16, SDS, TARDBP, RIOK2, LINS1, RYR2,
AUNIP, EXO1, ZNF254, RPUSD2, CKAP2, DRG1, SS18L2, IFI27, SUV39H2, ORC5, RANBP10, SPC25, ARHGAP19, CWH43, GNAL, OIP5, ABHD5, PRUNE1, MTM1, OTUD3, ASB7, GLE1, PAXBP1, IFT27, MCM10,
SLC25A38, MTRF1, ATP5IF1, UTP6, RIGI, ETF1, SYK, HSPA14, DYRK4, SIDT1, TTI2, IL33, DCLRE1B, WDR25, VRK1, TSGA10, KCNE4, MIS12, NKRF, ATG4A, ZNF510, VWA5A, MGAT4A, TMEM70, UBE2L3,
CLCA1, FBXO9, MLLT3, CCDC15, RBM25, HINFP, DONSON, CDC6, KIF15, SF3B5, BCKDHB, RANBP6, TEX15, SLC35A1, EMC3, MOSPD1, RPS6KB1, CENPC, ZC3HAV1, ZCCHC4, FAM120C, PARP11, ZNF480, ABRAXAS2, DEF8,
RNF114, ABCC5, ZNF34, DHFR, UQCR11, POLR3K, MFAP1, ACTL8, MT3, MAPK10, MTNAP1, ORC4, ZBTB5, MINPP1, NTAN1, AQR, ATP5MF, NANS, CS, PRKAR2B, NDC1, CPE, CDC25A, OSER1, SLC25A20,
RWDD2A, MRPL39, TPX2, CD163, GPATCH2L, TMEM255A, CEP97, HDAC3, FCER1G, SLC26A10P, FAM234B, ATG12, RPA2, MRPL36

Decreased expression (215):
IER3, TSPAN14, LAMB3, PKN1, POMT2, IL36A, SERPINE1, DUSP6, IGF1R, CLCF1, PHLDA1, LMNA, PVR, DDX54, FOSL1, PHC2, TICAM1, LTBR, PKP3, MAFF, LRP4, SPTBN2, SERPINB5, DUSP5, PDGFA,
PPL, TRIB1, PLK3, SPATA20, EPS8L2, ADGRG1, MVP, LIF, ALDH1A3, ZNF768, GSDME, SMAD3, ELOVL1, AMDHD2, TRIOBP, SEPTIN9, SOCS3, IQSEC3, KCNN4, FLII, PIM1, WIZ, TWF2, FAM131A, TGM1,
PPP1R13L, DVL1, SLC12A8, NECTIN2, OR10H1, PLIN3, CTSL, CHST3, COL18A1, KRT7, MARCKS, PGAP6, KIF3B, SFN, MDFI, SLC67A1, PLOD3, KIFC3, FSTL3, MAPRE3, CBLC, DLGAP4, NOTCH3, FPGS, RALGDS,
GAA, DSG3, PHLDA2, ATP9B, CDH18, CCND1, TOM1, SLC12A4, POLR3D, PACS2, SLC28A1, PLXNA1, SMURF1, CAVIN3, CACNG5, EMP1, CENPB, ZDHHC24, TLE1, EFNB3, EML2, PLPP2, EHD2, LRRC32, RIPOR1,
KRT14, TGFB1I1, GOLGA2, BICD1, NAT9, TRMT1, TRPV4, RIN1, PNPLA3, UBL4A, BMERB1, PTP4A3, CTBP1, SLC10A3, ITGA3, INO80B, EVPL, MACF1, SLC20A1, ENC1, CYP26B1, SEH1L, TBX6, MEGF8, POMGNT1,
ACTN4, CRYBG2, S100A6, MPRIP, CCN2, ITPR3, C1orf216, PDGFRB, CD151, ARF6, VPS37B, LHX1, ITGA5, ELMO3, RAB11B, HTRA2, ADAM17, ARAP3, RRAD, PAPPA, TNNI2, IRAK1, TLCD3A, KIF1C, H6PD,
NFATC1, TNFRSF12A, HIVEP2, SPINT1, MNT, MAGEA3, IRS1, KLF2, KRT17, SLC4A2, TNIP1, PAQR4, CLIP2, SOX9, SMYD2, KRT4, ARHGEF11, ELK3, TNFRSF4, ERO1A, TNK2, MAP1B, PXN, SLC12A9, DDAH2,
PTGES, PPP4R1, AMIGO2, ZNF787, SOX4, CDK10, SEZ6L2, MYBBP1A, FGF21, SYT13, MRPL24, KLF6, MCL1, RNF126P1, SLC38A7, PRMT2IP, MMP14, PLEC, SOAT2, LRFN4, EXTL3, TNFRSF14, PDGFB, VWA1, ORAI3,
CASKIN2, LAMC2, NOTCH1, GBA1LP, WDR1, TNFRSF10C, JUND, RHOD, PRDM5, PCDH1, CAPN15, AMOTL2, ARPC1B, HEG1, PEX10
